# GSE70499_0_v_7_bmal1_mouse

Organism: Mus musculus (genes given as human orthologs)
Source: Harmonizome dataset RummaGEO Gene Perturbation Signatures
Set type: gene perturbation
Association: gene-gene perturbation associations by differential expression of genes across RNA-seq samples from NCBI GEO
Measurement: gene expression by RNA-seq

wt strain/background c57bl/6 /variation sex male age weeks weight gram cage number liver sample collection time vs ko strain/background c57bl/6 /variation bmal1 sex female age weeks weight gram cage number liver sample collection time (RummaGEO, )

Increased expression (139):
ABHD2 ACOT6 AGT AGXT AHSG ALDH16A1 APOF APOH ARHGAP10 ARPC1A ATP6V0D2 BEX4 C6orf118 CA5B CCNI CD81 CD9 CDCP1 CDKN1A CDX4 CHP1 CIB2 CLCF1 CNP COL4A5
CORIN CRYZ CSRP3 CTF1 CTSF CX3CR1 DCDC2 DNAJA4 DTX4 EIF4B ELFN1 ENDOD1 ENPP1 ESRRG EVC EVC2 FAM89A FHIT GCKR GOT1 GPAT4 GPT GRAMD1B GRK5 GYPC
HACL2 HAO2 HEBP2 HEXA HSD3B1 ILDR2 ITGA6 ITIH1 ITIH2 KCTD2 LCLAT1 LHPP LIMCH1 LIMD2 LIPC LMO2 LOXL4 LPL LRTM1 LY6E MALRD1 MBOAT7 MELTF MMP19 MMP9
MORC4 MPG MPPED2 MSMP NCKAP5 NDRG1 NPNT NPTX1 NTRK2 OAT OLIG3 P2RY14 PCK1 PCSK5 PDE7B PDGFC PER1 PKHD1 PLA2G12A PLA2G7 PLG POC1A PPM1H PRKN PRLR
PTDSS1 PYGO1 RAB1B RIPPLY1 ROBO1 RPL14 RPL28 RPL3 RSAD2 SBK1 SCN4B SDK1 SGCZ SHISA5 SLC13A5 SLC17A4 SLC1A4 SMPD2 SPRING1 SRC SRGAP3 STOM SYT1 TAFA5 TFCP2L1
THOC3 TMEM176A TMEM176B TMEM53 TMPRSS2 TOX2 TRAPPC6A TRIM24 TRPM6 TTC38 UBE2E2 VLDLR VSIG10 YBX3

Decreased expression (88):
GRM8, PEX11A, RNF186, DIO1, ABCG2, G6PD, REEP5, ICAM4, STYK1, CALN1, ENHO, GPC1, MCM10, TMEM51, SLC26A6, SOS1, BHLHE41, SERPINE2, ZNF248, HES6, SYTL1, ALAS2, PHLDA2, OLFML1, AZIN2,
H3C13, TLCD2, SAA4, ADAMTS10, GAPDH, PAQR7, PAPPA, BDNF, PROCA1, SLC13A2, C8A, FBXO40, CDH19, SLC35E3, ODAD3, SLC35F2, TIAM2, RGS10, EPHX2, SMIM1, FGF1, MYCN, PHYH, SMIM22, IL17RB,
SACK1A, S1PR5, COL27A1, TMC7, ZDHHC2, XIAP, ADRB3, TTC39C, TCTN3, LAMA3, SPSB4, BMP7, RPS13, BMAL1, PRXL2B, PSD3, SLC2A5, RRM2, AK4, PAX8, ATG16L2, TFF2, PPP1R1B, CYP2U1, MME,
GALE, CLSTN3, MTERF2, C6, KCNK10, TEN1, PLAG1, BRIP1, DGKH, FERMT2, PDE5A, HUNK, DMRT2

Study: GSE70499
Link: https://rummageo.com/term-search?q=GSE70499
